Organism: Homo sapiens
Source: Enrichr library RNAseq Automatic GEO Signatures Human
Set type: genes differentially expressed between conditions of a GEO RNA-seq study

Up-regulated or higher (250):
MEMO1P1, PSG2, NUP210L, RETREG1, FAM241A, LRRIQ3, PSCA, SYCP2L, HDAC5, SLC7A9, POM121B, TAT, TEX35, U2AF1, HSH2D, ERVFRD-3, RP1-102E24.1, ABCA5, RANBP17, DLGAP1, RP11-406H23.5, RP11-536C10.3, GADD45G, SLC2A4, ZRANB2,
WDPCP, ADGRF1, C1GALT1P1, BMP8A, MCEE, ZBTB32, TDP2, CRIP1, MYLK3, GATD3, BUB1B-PAK6, GSN, DLC1, HSPD1P11, EEF1B2P3, RP11-38C17.1, IFIT2, CTD-2521M24.13, RP11-574F21.3, HNF4A, POLN, SDHAP2, PAICSP1, PAIP2, PDS5B,
TMEM68, AC127070.1, CUZD1, CCNG2, CNTNAP3B, AIDA, CHN2, RP11-124L9.2, HSPG2, RP11-366M4.11, NPIPB4, SZT2, RP11-484D2.3, ALDH6A1, ZNF117, AC008522.1, RP11-548H18.2, MYPN, RP11-1070B7.3, NBPF26, RP11-1305N21.3, HYAL1, RAPGEF3, KCNE4, VASN,
OR7E128P, SYTL1, THAP12P3, MST1P2, RP11-627K11.3, C2CD4A, UXS1, RP11-397P13.7, JAZF1, RP11-568G11.5, MAPK10, RP11-885L14.1, ACTR6, ZNF559, TNFSF13, PRR5-ARHGAP8, KPNA5, TPRKBP2, ZNF415, AC003080.4, ANKUB1, SYNE3, ADAM32, CIMIP2B, DERL3,
CLDN4, AK4P1, RP11-290L7.5, IFIT1, PPL, RP11-777B9.5, RP11-1280N14.3, RPS2P45, CCDC121, LDHAL6A, ABCA12, ACTG1P20, AC008074.1, RIGI, RP11-167N24.3, AP002962.1, DMAP1, NECTIN4-AS1, ZFP91-CNTF, RGPD1, H2BC19P, ABCA10, INO80B-WBP1, CTC-432M15.3, CD302,
FKBP5, RP11-958N24.2, OGN, DMXL2, SPEG, RP11-697E2.6, RP11-403I13.4, EPB41L2, PACRG, ZC3H6, ZBTB45P1, ZNF620, RP11-474D14.2, KCNAB2, CTC-518B2.8, CTD-3138B18.4, NAV2, FAM47E, MTND4P26, PSORS1C1, AC002543.2, PCDHGB3, ADGRD2, GOLGA8N, FRMPD1,
EID3, CYP4B1, CENPCP1, HMGB1P14, LRRN4, TUBB2BP1, OR4A14P, PC, CEP68, POLR2J3, FOXQ1, BLOC1S5-TXNDC5, TMEM232, UGT1A5, POC1B-GALNT4, GOLGA8J, THAP10, FASN, USP6, ATAD5, MGAT5B, DDX18P5, H2AZP1, KB-1433G4.1, CTC-454I21.3,
CTD-2248H3.1, FAM156B, GLUD1P3, SPP2, RBM17P2, CLCN6, RP11-91P24.3, POM121C, CCN3, PGRMC2, AP000769.1, AC243687.1, CDRT15P1, GNRHR2P1, MMRN2, CCDC66, CBX1P3, ZNF680, RGS2, RP11-479I16.2, ABLIM3, L1CAM, INSL6, ANKRD61, BMS1P7,
IGFBP2, TIGD7, RP11-169L17.3, AMT, GNRHR2, ASB4, RPS20P35, RP11-531F16.3, S1PR1, RP11-153I24.5, ARHGAP29, CCDC158, CHMP4C, VN1R81P, CLVS1, NEDD8-MDP1, CHDH, RP11-274B21.4, AC010547.9, GRM1, HSP90AA1, AC241377.1, MMP3, RP11-80H18.3, SPDYE16,
AP003419.11, RP11-192M23.1, ZNF570, DHX58, NFE2L3P1, RASSF6, PTH2R, NOL3, PAPOLA, ZNF670-ZNF695, OSBP2, PKD2L2, PDZK1, THNSL2, FEZ2, IFITM10, SH3GL1P1, GPAT3, ZNF470, RPEP1, AKAP11, ABCC3, HCG27, SNX31, MOV10L1

Down-regulated or lower (250):
AC005086.3, AC006486.9, AC006509.7, AC009977.1, AC055733.1, AC093616.4, AC133644.3, AC138969.4, AC241585.1, ACTBL2, ADAM19, ADGRL2, AFAP1L2, AGAP10P, AIMP2, AKIP1, AKT3, AL021546.6, AL161905.1, AL513122.1, ANK3, APOOL, ARHGAP33, ARHGEF26, ATP5F1A,
ATP5F1E, ATP6V0B, B4GALT2, BAP1, BHLHE40, BORCS7-ASMT, BTBD9, C1QTNF9B, CBX6, CD47, CDH16, CDH6, CFAP73, CH507-42P11.8, CH507-9B2.4, CLDN7, COBL, COL12A1, COL4A1, COL4A2, COL7A1, COX14, COXFA4, CRB1, CSF2,
CTD-3074O7.11, CTNNB1, CTSC, CXCL1, CXCL8, CXCR5, CYP24A1, CYP4A22, CYP4F30P, DACT3, DCTPP1, DDX49, DHRS3, DPP6, ECE2, EEF1A1P9, EEF1E1-BLOC1S5, EFHD2, EMC6, F12, F2RL1, FAM156A, FARP1, FBXO2, FCRL2,
FHOD3, FN1, FOXC2, GALNT4, GFRAL, GIMAP2, GMFB, GPM6A, GPR137C, GPRC5C, GTF2IRD2P1, H2AC20, H2BC12L, H4C3, HARBI1, HES1, HES2, IGSF3, IL1B, IL5RA, IL6, INAVA, INKA1, INMT, IRF6,
ISY1-RAB43, ITGA5, ITGB6, IVL, KCNJ2, KCTD11, KLC4, KLF15, KLLN, KRT14, KRT17, KRT19, KRT6A, KRT6B, KRT7, LA16C-17H1.3, LCMT2, LGR6, LSM4, MAFF, MAGEA10, MAGEA5P, MAP1LC3B2, MEX3D, MIF,
MMP9, MRPL14, MRPL23, MRPL33, MRPL36, MRPL52, MT1X, MTHFD2P1, MTRNR2L13, MTSS1, MYO1G, MYOZ3, NACA3P, NCALD, NDUFB4, NME1-NME2, NPM1P39, NR2F6, NUAK1, OLA1P2, OLFML3, OSTCP8, PAPPA, PDGFA, PI3,
PLAU, PLEKHA3, PLEKHF1, PMEPA1, PMS2P5, PNPLA6, POLR2J4, PPFIBP2, PPIAP22, PPIF, PPM1N, PRG4, PSMC1P5, RAB11FIP1, RAB31, RAC1P2, RGPD2, RGS16, RHEBP1, RHOV, RIPK4, ROS1, RP1-179P9.3, RP1-34B20.21, RP11-1035H13.3,
RP11-113I24.1, RP11-12J10.3, RP11-134E15.2, RP11-144C15.2, RP11-154D6.2, RP11-235E17.2, RP11-298I3.5, RP11-353N4.5, RP11-452N17.1, RP11-474G23.1, RP11-500M8.7, RP11-537E18.1, RP11-553P9.1, RP11-572P18.1, RP11-613M5.2, RP11-62J1.3, RP11-80H5.5, RP13-93L13.2, RP5-864K19.6, RPL23AP1, RPL30, RPL36A-HNRNPH2, RPL39, RPLP2, RPS12,
RPS29, RPSAP14, RPUSD2, SAPCD1, SCG5, SEMA7A, SERF1B, SERPINB10, SGF29, SGK1, SIPA1L2, SLC25A35, SLC2A3P1, SLC7A5P2, SLITRK2, SNHG32, SOX11, SPCS2P4, SPECC1L-ADORA2A, SPHK1, SPTA1, STIMATE-MUSTN1, SYS1-DBNDD2, TAGLN2, TDRKH,
TGFBI, TGM5, TMEM132A, TMEM258, TMSB4XP6, TNIP1, TOMM7, TSPAN33, TUBA4A, TUBB2B, TUFT1, TYMP, UAP1L1, UBE2F-SCLY, UGT1A4, UQCRFS1P1, URGCP-MRPS24, WIPF2, XKR6, YRDC, Z97634.3, ZBTB20, ZNF302, ZNF613, ZNF827

Gene list: Gamma-Secretase Does Affect Express GSE156624 1
Study: GSE156624
